Organism: Homo sapiens
Source: Enrichr library LINCS L1000 Chem Pert
Set type: genes differentially expressed after treatment with a drug or compound
Resource: https://clue.io/

Up-regulated or higher (87):
- ESR1 (estrogen receptor 1)
- LEPR (leptin receptor)
- SLC4A4 (solute carrier family 4 member 4)
- TF (transferrin)
- MAOA (monoamine oxidase A)
- LRIG1 (leucine rich repeats and immunoglobulin like domains 1)
- GSTM3 (glutathione S-transferase mu 3)
- HCAR3 (hydroxycarboxylic acid receptor 3)
- SCGB2A1 (secretoglobin family 2A member 1)
- SH3BP5 (SH3 domain binding protein 5)
- EHF (ETS homologous factor)
- TARP (TCR gamma alternate reading frame protein)
- MUC4 (mucin 4, cell surface associated)
- LSM5 (LSM5 homolog, U6 small nuclear RNA and mRNA degradation associated)
- ELF1 (E74 like ETS transcription factor 1)
- GABRP (gamma-aminobutyric acid type A receptor subunit pi)
- AFF1 (ALF transcription elongation factor 1)
- SYBU (syntabulin)
- C1orf54 (chromosome 1 open reading frame 54)
- LCN2 (lipocalin 2)
- APOD (apolipoprotein D)
- BIK (BCL2 interacting killer)
- CFD (complement factor D)
- NUPR1 (nuclear protein 1, transcriptional regulator)
- CD74 (CD74 molecule)
- DEFB1 (defensin beta 1)
- LITAF (lipopolysaccharide induced TNF factor)
- PEG3 (paternally expressed 3)
- ORM1 (orosomucoid 1)
- SCNN1A (sodium channel epithelial 1 subunit alpha)
- MYO6 (myosin VI)
- ADD3 (adducin 3)
- PSD3 (pleckstrin and Sec7 domain containing 3)
- CP (ceruloplasmin)
- SELENBP1 (selenium binding protein 1)
- RARRES1 (retinoic acid receptor responder 1)
- AKAP7 (A-kinase anchoring protein 7)
- ABAT (4-aminobutyrate aminotransferase)
- SULT1A1 (sulfotransferase family 1A member 1)
- ASNS (asparagine synthetase (glutamine-hydrolyzing))
- DNAJC12 (DnaJ heat shock protein family (Hsp40) member C12)
- TSC22D3 (TSC22 domain family member 3)
- TNFSF10 (TNF superfamily member 10)
- WIPI1 (WD repeat domain, phosphoinositide interacting 1)
- CES1 (carboxylesterase 1)
- SCGB1D2 (secretoglobin family 1D member 2)
- ARID5B (AT-rich interaction domain 5B)
- PDCD4 (programmed cell death 4)
- PLAAT4 (phospholipase A and acyltransferase 4)
- TRPM4 (transient receptor potential cation channel subfamily M member 4)
- SLPI (secretory leukocyte peptidase inhibitor)
- CCL20 (C-C motif chemokine ligand 20)
- TMEM135 (transmembrane protein 135)
- CEBPA (CCAAT enhancer binding protein alpha)
- EPHX1 (epoxide hydrolase 1)
- TMT1A (thiol methyltransferase 1A)
- RFX5 (regulatory factor X5)
- AGL (amylo-alpha-1,6-glucosidase and 4-alpha-glucanotransferase)
- RASSF2 (Ras association domain family member 2)
- BDH2 (3-hydroxybutyrate dehydrogenase 2)
- EYA2 (EYA transcriptional coactivator and phosphatase 2)
- NAT1 (N-acetyltransferase 1)
- C1RL (complement C1r subcomponent like)
- LTF (lactotransferrin)
- VAV3 (vav guanine nucleotide exchange factor 3)
- GLUL (glutamate-ammonia ligase)
- IFITM1 (interferon induced transmembrane protein 1)
- UCP2 (uncoupling protein 2)
- ACKR3 (atypical chemokine receptor 3)
- SOD2 (superoxide dismutase 2)
- ST6GAL1 (ST6 beta-galactoside alpha-2,6-sialyltransferase 1)
- PIK3IP1 (phosphoinositide-3-kinase interacting protein 1)
- APOL1 (apolipoprotein L1)
- NUDT9 (nudix hydrolase 9)
- SLC2A10 (solute carrier family 2 member 10)
- HBB (hemoglobin subunit beta)
- CYP4B1 (cytochrome P450 family 4 subfamily B member 1)
- EPB41L1 (erythrocyte membrane protein band 4.1 like 1)
- IL1R1 (interleukin 1 receptor type 1)
- CFB (complement factor B)
- PYCARD (PYD and CARD domain containing)
- SELENOP (selenoprotein P)
- TBC1D8B (TBC1 domain family member 8B)
- ABCA1 (ATP binding cassette subfamily A member 1)
- BST2 (bone marrow stromal cell antigen 2)
- HNMT (histamine N-methyltransferase)
- XBP1 (X-box binding protein 1)

Down-regulated or lower (77):
KRT6B, PMP22, SERPINE2, NPR3, FOSL1, THBS1, PLEK2, BTG3, TMEM158, AMIGO2, TLCD3A, SLC20A1, EPHB2, CDC25A, SPRY2, SERPINB5, WSB2, ATP6V1D, PRSS2, TGFB1I1, IER3, MYOF, PLSCR3, EGR1, COL4A2,
CAVIN1, PEA15, ACTA2, GREM1, PHLDA2, PHLDA1, ENO1, CDC42EP3, MET, TPM1, LIPG, GINS2, ENO2, FCER1A, CDKN1A, NUAK1, S100A7, PFKP, TUBB2A, SEMA3C, ITGB5, CD58, CCN1, S100A2, CAV1,
FAP, KLF10, CDC45, MICAL2, MAFF, CDK4, ACTG2, MCM10, AREG, TRIB2, RFC2, MALL, NBL1, TNFRSF12A, TUBB6, TGFBI, CCND1, EGR2, EIF5A, SFN, TGFA, CD44, JUN, CLTB, AK4,
DTL, SLC2A1

Gene list: LJP006 BT20 24H-dasatinib-10
